Organism: Homo sapiens
Source: CM4AI KOLF21J CRISPRi Gene Perturbation Atlas, Harmonizome

Up-regulated genes (289):
AAK1, ABCB1, ABI3, ABTB3, ACVRL1, ADAM21, ADAMTS9, ADGRD2, ADGRF5, AGTR1, AJM1, AKNAD1, AKR1C2, AKR7L, ALG1, ALPK2, ALX1, AMH, ANKRD30BL, AOX1, APOBEC1, ARFGAP3, ARHGAP20, ARHGEF25, ARSI,
ASB10, ATG4A, AVPR1A, AXDND1, BANF2, BCL6B, BIN2, BSX, C16orf89, C1R, C2orf80, C3orf62, C4orf46, CATSPERD, CD38, CDK20, CDKN3, CEACAM19, CELSR2, CES4A, CGB7, CHAD, CHD5, CHEK1, CHRM4,
CILP2, CMTM2, CNDP1, COL20A1, COL7A1, COX5B, COX6A2, COX7B2, COX8C, CRKL, CRYBB2, CRYGS, CSAG1, CST4, CX3CL1, CYP2E1, DCTN2, DDAH2, DEGS2, DHH, DMRTB1, DORIP1, DPF2, DRC1, DRD4,
DSG3, DUSP8, EPHB3, ERICH6, EXPH5, FAM167A, FAM186B, FIBIN, FMOD, FRAT1, FUT6, FXYD3, GBA3, GCKR, GCNT4, GDPD5, GFY, GHDC, GNA13, GPRC6A, GRP, GSKIP, H2BC13, H2BC8, HBA1,
HBE1, HCLS1, HCN2, HDGFL2, HEATR9, HES2, HHEX, HPSE, IFIT1B, IL17REL, IL23R, IL40, ISL2, ITGB2, ITIH2, ITLN2, KCNJ9, KIF12, KLHDC8A, KLHL17, KLK14, KLK7, KMO, LAG3, LCAT,
LDB3, LGALS4, LGALS9, LGR5, LIG4, LKAAEAR1, LOC124904542, LOXL4, LRATD1, LRRC15, LTF, LY6K, LYSMD2, MAGEA4, MAGIX, MARCHF10, MB21D2, MCTP2, MEI1, MLANA, MMP17, MORN4, MRPL53, MRPS12, MSMP,
MUC13, MYBPC1, MYH7B, MYL3, MYO16, MYOT, NAT16, NEURL1, NKPD1, NLRP10, NPIPB15, NPIPB9, NR1I3, NR4A1, NRBP2, NT5DC4, NT5E, NXNL1, NYX, ODAD1, ODF2L, OLIG1, OPTC, OR2L5, OSTN,
OVOL1, PAQR9, PAX7, PCDHA1, PCDHA13, PCDHB10, PCDHGA1, PEX16, PIK3C2G, PKD2L1, PKP2, PLA2G15, PLA2G4B, PLAAT2, PLAT, PLAU, PNLIPRP1, PNMA6F, PPDPFL, PPP2R2D, PRG2, PRR4, PSD2, PSG3, PSMA2,
PTGFR, PTH, PTPN7, PXT1, RANBP6, RASAL3, RASD1, RBM45, RERGL, RGS17, RHOXF2, RIIAD1, RIOX1, RPAP2, RPEL1, RTP3, S100Z, SAA2, SBK2, SCGN, SCN1B, SCPPPQ1, SF3B5, SHISA3, SHLD2,
SIGLEC11, SIX3, SLC17A3, SLC1A2, SLC25A27, SLC38A11, SLC44A5, SLC4A2, SLC6A13, SLITRK1, SNPH, SPAAR, SPATA31C1, SPC24, SPDYE18, SPEF1, SPEGNB, SPHKAP, SPMAP2L, SPNS2, SPOCK2, SRRD, STARD6, STIMATE, STK17A,
STOML1, TAP1, TAS2R1, TEKT2, TENT5A, TEX12, TEX52, TFF3, THRSP, TLR6, TMEM126B, TMEM175, TMEM196, TMEM86A, TMPRSS15, TPH1, TREX2, TRIM68, TSPAN16, TSPAN19, TTC22, TTC24, TUBB, U2AF1, UBLCP1,
UCHL5, UGT3A1, USP26, UTS2R, VKORC1, VN1R1, VSTM2A, VWA3A, VWA3B, ZC2HC1C, ZFP92, ZMYND12, ZNF275, ZSCAN22

Silenced gene: KLHDC9
